Gene set: PSH-024
Species: Homo sapiens
Database: Enrichr library LINCS L1000 Chem Pert Consensus Sigs
Set type: genes differentially expressed after treatment with a drug or compound
Resource: https://maayanlab.cloud/sigcom-lincs/#/Download

Up-regulated or higher (245):
SULF1 FABP4 CEBPG CYP4F3 DEFA6 DRAM1 GSTO1 AHNAK MT2A VPS51 TRIM16 SERINC5 COLEC12 DPEP1 CXCL11 SIRPA SLC7A7 CST3 SORBS2 RSL24D1 DEFA5 SLC39A14 ANXA1 TM4SF20 RIN2
FTH1 ADIPOQ VSIG4 RNASE6 FKBP4 SFRP1 DHRS3 S100A10 CDC20 BIK COG5 TMPRSS4 C1RL RUBCNL MYRF OLFM4 PLIN1 CRYBG1 LGR5 MT1M HOXB7 VCAN PMP22 SNX13 IARS2
PLEK2 F5 ABLIM1 ADAMDEC1 CIAO3 WDR74 ALOX5 SLC12A2 FBP1 MT1HL1 CHN1 PRSS12 GBP2 ADIRF HDAC4 LETMD1 CSGALNACT1 AMIGO2 C1S FXYD5 MOCOS GREM1 CA8 XPNPEP2 CFD
F13A1 MT1H CCR2 TLR4 CCNB1 KCNN4 PTPRO KYNU ANKRA2 IL15 MAOA GSTA1 EIF5A IGFBP5 MXRA5 CTSS PSMC3 GSDMB NRN1 EMP1 PLPPR1 RAB13 GALNT12 MT1X PRAME
MAP3K5 SH3BP4 RAI14 LY75 MT1G HNMT PERP MAGEA6 MMP3 NT5E CD99 SLC31A2 IFRD2 LTBP3 GANAB CAV2 ITGB4 DGKA BMP4 MME RGCC MT1E ADH1B SSX1 RAB29
LAMA4 CD44 ARNT2 PCK1 TMPRSS2 SERPINB5 SOD2 TPD52L1 IGFBP6 REG1A STAG3 FGFR2 PLA2G7 PLCB1 FABP1 NIT1 PTGES CALB1 CDC42SE1 NTRK2 IRS2 PCK2 CXCL5 TNFRSF11B PCNA
HDGF MET MAGEA3 OSR2 MACROD1 LGALS4 CYFIP1 CXCL10 ITGA5 ACOX2 CD40 TRIM2 TKT VSNL1 PLAAT3 GABRE HOXA10 GSDME CLDND1 TMPRSS3 COMT CD14 ADAMTS5 STT3A CSTA
REXO2 LHFPL2 DSE SLC35D2 ASS1 CTNNB1 PSMF1 KRT18 DRC9 TPM2 CCDC86 APOL3 UCHL1 TFF1 GIMAP6 MT1F BCL2L14 ADM MICALL1 RARRES1 ABCC3 UAP1 PPP1R14B GPNMB CD163
GLUL TM4SF4 MS4A4A TGFBI MFAP5 PCBP2 EIF2S3 SERPINE2 MKNK1 CYBB HEBP2 NR1H3 HOXB2 CAV1 EFEMP1 IGFBP2 NCF2 CDH17 MMP12 PSAT1 IPO13 KRT81 PLA2G2A NUPR1 SLC16A1
HOXC6 CXCL9 PCSK5 SEMA3C CAPN2 CCR1 ALDOB RRAS2 TRIB3 GRB7 TWF1 CYP1B1 CSAD AKR1C3 ALDH1A1 PIEZO1 REG3A HDHD5 HOXB6 CFH

Down-regulated or lower (246):
TGM3 FASTKD5 RRAGD TTN CALY ENPP1 KRAS HMGN3 BIN1 MARCKSL1 TPSAB1 NKG7 TTC39A NR1D2 IDI1 CAVIN2 VWA1 LAMP5 CX3CR1 KLK12 ITM2A YTHDF1 CLIC3 ISOC1 HPGD
ARG1 MYH10 VCAM1 ARMCX1 SLPI KAZN BAHCC1 WIPI1 RBP1 EIF4E LAMC3 BCL3 GALNT11 BMP2 IFIT1 TJP2 MSN RHOB TCTA EGR3 DYRK3 SARAF PPM1H LAPTM4B CYP4B1
RTN2 NRIP3 SERPINI1 OLFML3 SPAG16 BBOX1 LGALS3BP TYRP1 RARRES2 PGBD5 SPATS2L SLITRK5 CACNA2D2 NPY TARP LAPTM5 TPSB2 SORL1 LPCAT1 UBR7 CALML3 TNNT1 KLF10 FMO2 MOAP1
HSPA1A IL2RG MARCKS NEU1 TSPAN3 TSPAN13 OLFML2A MAGT1 DHCR24 PCYOX1 CALML5 STK10 CHCHD7 LGALS1 A2M PSMD2 VASH2 SELENOP LCN2 DLK1 ISG15 ATP6V1D SLIT2 BEX1 RYBP
PDLIM3 WFDC1 KLK11 ADD1 KCNK12 HOPX SFTPB VPREB1 TGFBR2 SIRT3 AHCYL2 GPX3 CIT PDZD2 FBXO11 TUBB2B QPRT RFTN1 SFTPA2 RND1 STUB1 HOMER1 TNNI1 PPIF CYTL1
HLF CCNB2 FZD2 TGFB3 TYROBP FGG FGFR3 HMGB3 SRPX IL17B DLC1 FAM107A ICAM2 PRG2 JPT1 RET PLEKHA5 MFAP2 CORO1A KRT1 NR4A1 MB PEG10 DYSF RSU1
OLFM1 CRISP3 PSMD10 EMP2 SNRNP25 SUB1 PNMA2 FXYD6 PPP2R5E CREB1 GEM CTSC ABHD17A MFAP4 REEP1 NR2F1 HMGCS1 PTN VPS35 NEFH TACSTD2 DNMT3B CXCL14 PHACTR1 ARMCX2
RNF167 CST7 ZFAND5 DEFA4 HSPB8 MBP SCG2 NAP1L2 HNRNPH2 CGA FABP7 FRZB RNASET2 ATP8A1 CKM CPE ADGRA3 ATP7A IP6K2 PAPOLA ACTA1 SLURP1 PGK1 ETS2 LDB2
DHRS2 GGCT MCOLN1 TUBA4A CAP2 RAP2A GUCY1B1 RGS1 IFI27 PDZK1IP1 SPINK5 RBPMS IMPA2 OPN3 GRSF1 GPM6B SEMA4D IFITM2 CALCA OXA1L RGS4 TENT5A GPC3 ASCL1 GUCY1A1
KCNJ15 LRRC17 IFITM1 ENOPH1 SMYD3 SFTPC GAL SIX1 KIF1A ARHGDIB TESC KLHL41 COL18A1 AGT FLRT3 ADGRL2 CTSW PLK2 PPARD MLC1 MATN2
